Gene set: CPC006 H1299 6H-narciclasine-10.0
Species: Homo sapiens
Database: Enrichr library LINCS L1000 Chem Pert
Set type: genes differentially expressed after treatment with a drug or compound
Resource: https://clue.io/

Up-regulated or higher (141):
ABCA5 ABCA6 ABCD3 ADAMTS7 ADCYAP1 AK2 AKR1B1 ALDH18A1 AMDHD2 ANK1 ANKRD10 AP2S1 APOE APOOL AQP1 ARF3 ARHGAP33 ARHGAP35 ARID5B ARL6IP1 ARSD ART1 ATP11A ATP1A1 ATPAF2
ATXN10 B4GALNT1 B9D2 BAP1 BATF BBX BCLAF1 BID C11orf71 C1orf116 C6orf62 CA4 CACNG4 CACNG5 CALU CAPN10 CARMIL1 CCDC59 CCND2 CCR9 CD44 CENPF CENPS CEP104 CEP76
CETN1 CFH CGREF1 CHD8 CHI3L1 CLDN7 CMC2 COL10A1 COPZ2 CTTN CYP3A7 DGCR11 DPM2 DSG2 DSN1 DYRK2 EGF EGFR EI24 EMC7 EN1 EPHA3 FAIM FAM149B1 FAM174C
FOXC2 FOXG1 FRY FZD3 GARRE1 GCFC2 GGA2 GLRX3 GNAL GOLGA2 GPC1 GPR107 GREM2 GRIN2A GUK1 GZMA H2BC4 HCFC2 HDAC6 HNF4A HNF4G HOMER2 HOXD1 IFNA2 ITGB5
JPT2 KLHL21 LAP3 LILRB3 MAMLD1 MPC2 MYOZ2 NABP1 NALF2 NOS3 NPHP4 NPTN OGFOD3 OXA1L P4HA2 PHKB PKP3 PNP POLR1C PPP1CC PRCP PSTPIP2 PWP1 RAD50 RAMP2
REG1CP RNF167 SLC35A1 SMNDC1 SMYD3 SORBS3 SYK SYTL2 SZRD1 TAF1A TBC1D1 TLCD3A TMCO1 UBE2C UBQLN2 UTP14A

Down-regulated or lower (79):
AAGAB, AAK1, ABHD6, ACAA1, AFF1, AGPAT2, AJAP1, AKAP13, ATP5MG, BLOC1S1, BMAL1, CASP3, CCL2, CENPC, CES2, CHM, COL4A3, COL8A1, CRISP3, CRK, CRYZ, CTSE, CYP2W1, DBI, DHRS2,
DSP, EDF1, EGFR, ELK4, EML3, FAM222B, FAM50A, FBXO9, FGFR3, GNAS, GPRASP3, GRID2, H2BC8, HFE, HNRNPL, HSPH1, HYAL4, HYOU1, IGF2R, IL6, INO80B, ITGB3, LYRM1, MARCKS, MELK,
MTMR7, NAV2, NR2F6, P2RY2, PMPCA, PNLIPRP1, PNLIPRP2, POLR1HASP, PRB1, PTK2B, RARB, RFX5, RNMT, RPL39L, RRP8, SINHCAF, SLC27A3, SPINK2, ST3GAL6, TLE1, TNFAIP8, XPNPEP3, ZNF821, ZNF839, ZNF84,
ZNRF4, ZP2, ZPBP, ZRSR2
